Organism: Homo sapiens
Source: Enrichr library LINCS L1000 Chem Pert
Set type: genes differentially expressed after treatment with a drug or compound
Resource: https://clue.io/

Up-regulated or higher (32):
ACSF2 AKT3 ARHGAP26 ARL6IP4 ATP6V0E1 ATXN2L B9D2 BMP7 CACNG5 CAPN10 CCND2 CCT6A CLEC4A COPZ1 CRELD2 CRYZ CUL5 DCAF11 DYNC1LI2 EBP ESR1 GPER1 GUF1 ITIH4 KCNK5
KCNQ1 NPRL3 NUP214 ODR4 P4HA2 PPIA QKI

Down-regulated or lower (23):
- AOAH (acyloxyacyl hydrolase)
- BSPRY (B-box and SPRY domain containing)
- CENPC (centromere protein C)
- CYLD (CYLD lysine 63 deubiquitinase)
- DENND1A (DENN domain containing 1A)
- EED (embryonic ectoderm development)
- ETF1 (eukaryotic translation termination factor 1)
- EXOSC5 (exosome component 5)
- F11R (F11 receptor)
- GOSR1 (golgi SNAP receptor complex member 1)
- HNF4A (hepatocyte nuclear factor 4 alpha)
- HSPH1 (heat shock protein family H (Hsp110) member 1)
- IGHM (immunoglobulin heavy constant mu)
- KLHL21 (kelch like family member 21)
- LPGAT1 (lysophosphatidylglycerol acyltransferase 1)
- MELK (maternal embryonic leucine zipper kinase)
- MTCL1 (microtubule crosslinking factor 1)
- NREP (neuronal regeneration related protein)
- NUSAP1 (nucleolar and spindle associated protein 1)
- PCLAF (PCNA clamp associated factor)
- PEG3 (paternally expressed 3)
- PFKL (phosphofructokinase, liver type)
- RETREG2 (reticulophagy regulator family member 2)

Gene set: CPC014 MCF7 6H-a-1065-10.0
